# BX 471

Organism: Homo sapiens
Source: Enrichr library Proteomics Drug Atlas 2023
Set type: proteins whose abundance changes after treatment with a compound
Resource: https://www.nature.com/articles/s41587-022-01539-0

Up-regulated or higher (144):
SLC3A2, HOXB9, GTPBP2, SBF2, UQCR10, TSPAN4, SNX19, SLC6A9, SLFN5, SLC7A1, NAV3, AKNA, HDDC3, NTSR1, TIPIN, SOX7, DST, SELENOH, MIMS1, TRAIP, TOX2, RBCK1, BRK1, PYGB, PLEKHG1,
LTBP3, NT5E, PPP1R35, AGPAT4, FLNB, NRP1, TAF1A, SLC38A9, ANO1, ELOVL6, MOCOS, EVI5L, GAS6, IBTK, PHLPP1, ARHGEF2, ALAS1, MT2A, KIAA1191, ENTPD6, NDUFA11, IGFBP3, SFT2D3, NIPA1, GOT1,
PCK2, TMEM231, FGFR4, TUBE1, RPGR, CALB2, SMIM26, SRCIN1, CTHRC1, THAP1, COQ10B, ZFP64, DOP1A, SLC38A1, CETN3, PSPH, GPT2, ROBO3, UPP1, HEXIM2, ARG2, CPLANE1, ALG3, JRKL, MSRB2,
SAYSD1, SMC1B, SLC1A4, ZNF672, ARFGEF3, ENTPD5, CLGN, PHGDH, BCAR3, ZNF76, TRPM7, AHNAK2, ITGA3, GLRX2, ITPRIPL2, CELSR1, CDPF1, SDC4, EREG, PDCD4, STC2, ITGA6, TMEM200A, R3HDM4, BMP8A,
PEX7, SLC7A11, ENPP5, PET100, MTHFD2, PAQR7, CBR1, SYNE3, CCDC90B, SLC33A1, GRB10, SELENON, TMEM179B, AOC1, TRMT11, SESN2, FAM241A, CEBPB, SLC7A5, PRELID3B, PUS10, PDGFA, RSL24D1, LPIN2, PSAT1,
TMEM39A, IFRD1, LYSMD2, EPB41L1, NIBAN1, MICAL2, PACC1, PCNX1, PDSS1, GRPEL2, ZNF275, SLC38A2, LANCL3, CDT1, LAMA5, MT1X, PRMT6, ZNF142, ASNS

Down-regulated or lower (147):
- ABCA13 (ATP binding cassette subfamily A member 13)
- ADARB1 (adenosine deaminase RNA specific B1)
- ADCY10 (adenylate cyclase 10)
- ANKRD24 (ankyrin repeat domain 24)
- ANLN (anillin, actin binding protein)
- AURKA (aurora kinase A)
- B3GNT3 (UDP-GlcNAc:betaGal beta-1,3-N-acetylglucosaminyltransferase 3)
- BPGM (bisphosphoglycerate mutase)
- BRD10 (bromodomain containing 10)
- CAPN5 (calpain 5)
- CBY1 (chibby 1, beta catenin antagonist)
- CCDC88A (coiled-coil and HOOK domain protein 88A)
- CCNB1 (cyclin B1)
- CCNB2 (cyclin B2)
- CD58 (CD58 molecule)
- CDCA3 (cell division cycle associated 3)
- CDK2AP1 (cyclin dependent kinase 2 associated protein 1)
- CEP112 (centrosomal protein 112)
- CERK (ceramide kinase)
- CGNL1 (cingulin like 1)
- CKAP2 (cytoskeleton associated protein 2)
- CLASP1 (cytoplasmic linker associated protein 1)
- COBL (cordon-bleu WH2 repeat protein)
- CRIP2 (cysteine rich protein 2)
- CUL9 (cullin 9)
- CYP2U1 (cytochrome P450 family 2 subfamily U member 1)
- DAB2IP (DAB2 interacting protein)
- DLD (dihydrolipoamide dehydrogenase)
- DLGAP5 (DLG associated protein 5)
- DUSP14 (dual specificity phosphatase 14)
- EEPD1 (endonuclease/exonuclease/phosphatase family domain containing 1)
- EIF5A2 (eukaryotic translation initiation factor 5A2)
- ENC1 (ectodermal-neural cortex 1)
- EPC1 (enhancer of polycomb 1)
- FAM133B (family with sequence similarity 133 member B)
- FAN1 (FANCD2 and FANCI associated nuclease 1)
- FAU (FAU ubiquitin like and ribosomal protein S30 fusion)
- FBXL15 (F-box and leucine rich repeat protein 15)
- FBXL3 (F-box and leucine rich repeat protein 3)
- FBXL8 (F-box and leucine rich repeat protein 8)
- FEM1C (fem-1 homolog C)
- FHIT (fragile histidine triad diadenosine triphosphatase)
- GAS2L3 (growth arrest specific 2 like 3)
- GINS2 (GINS complex subunit 2)
- GJC1 (gap junction protein gamma 1)
- GPATCH3 (G-patch domain containing 3)
- GPATCH4 (G-patch domain containing 4 (gene/pseudogene))
- GPRASP2 (G protein-coupled receptor associated sorting protein 2)
- GTSE1 (G2 and S-phase expressed 1)
- HECA (HECA ribonucleoprotein granule regulator)
- HLA-E (major histocompatibility complex, class I, E)
- HMGN4 (high mobility group nucleosomal binding domain 4)
- HSH2D (hematopoietic SH2 domain containing)
- IFI30 (IFI30 lysosomal thiol reductase)
- IFT27 (intraflagellar transport 27)
- INCENP (inner centromere protein)
- IP6K2 (inositol hexakisphosphate kinase 2)
- KCTD5 (potassium channel tetramerization domain containing 5)
- KCTD9 (potassium channel tetramerization domain containing 9)
- KDM5B (lysine demethylase 5B)
- KDM5D (lysine demethylase 5D)
- KHK (ketohexokinase)
- KIF20A (kinesin family member 20A)
- KLHL21 (kelch like family member 21)
- KMT2B (lysine methyltransferase 2B)
- LAPTM4A (lysosomal protein transmembrane 4 alpha)
- LGALSL (galectin like)
- LSM1 (LSM1 homolog, mRNA degradation associated)
- LYPLA2 (lysophospholipase 2)
- MAGEA2 (MAGE family member A2)
- METTL18 (methyltransferase 18, RPL3 N3(tau)-histidine)
- MOCS3 (molybdenum cofactor synthesis 3)
- MPHOSPH9 (M-phase phosphoprotein 9)
- MRPL34 (mitochondrial ribosomal protein L34)
- MRPL35 (mitochondrial ribosomal protein L35)
- MXRA7 (matrix remodeling associated 7)
- MYORG (myogenesis regulating glycosidase)
- NACC2 (NACC family member 2)
- NES (nestin)
- NHEJ1 (non-homologous end joining factor 1)
- NIN (ninein)
- NKAP (NFKB activating protein)
- NOL3 (nucleolar protein 3)
- NSUN3 (NOP2/Sun RNA methyltransferase 3)
- P4HA1 (prolyl 4-hydroxylase subunit alpha 1)
- PARP16 (poly(ADP-ribose) polymerase family member 16)
- PCLAF (PCNA clamp associated factor)
- PDLIM3 (PDZ and LIM domain 3)
- PET117 (PET117 cytochrome c oxidase chaperone)
- PFKFB4 (6-phosphofructo-2-kinase/fructose-2,6-biphosphatase 4)
- PHKG2 (phosphorylase kinase catalytic subunit gamma 2)
- PHLDA3 (pleckstrin homology like domain family A member 3)
- PICK1 (protein interacting with PRKCA 1)
- PIK3AP1 (phosphoinositide-3-kinase adaptor protein 1)
- PIMREG (PICALM interacting mitotic regulator)
- PMM1 (phosphomannomutase 1)
- POLH (DNA polymerase eta)
- PRR11 (proline rich 11)
- PTTG1 (PTTG1 regulator of sister chromatid separation, securin)
- PXDN (peroxidasin)
- RAD51AP1 (RAD51 associated protein 1)
- RBM15B (RNA binding motif protein 15B)
- RCAN3 (regulator of calcineurin 3)
- RCBTB1 (RCC1 and BTB domain containing protein 1)
- RFLNB (refilin B)
- RFX7 (regulatory factor X7)
- RHOBTB3 (Rho related BTB domain containing 3)
- RNASEL (ribonuclease L)
- S100A5 (S100 calcium binding protein A5)
- SCAF1 (SR-related CTD associated factor 1)
- SCD5 (stearoyl-CoA desaturase 5)
- SENP7 (SUMO specific peptidase 7)
- SHCBP1 (SHC binding and spindle associated 1)
- SKP2 (S-phase kinase associated protein 2)
- SLC7A6OS (solute carrier family 7 member 6 opposite strand)
- SMTN (smoothelin)
- SRRM1 (serine and arginine repetitive matrix 1)
- SRSF11 (serine and arginine rich splicing factor 11)
- SYBU (syntabulin)
- SYTL2 (synaptotagmin like 2)
- TBC1D13 (TBC1 domain family member 13)
- TET1 (tet methylcytosine dioxygenase 1)
- THEMIS2 (thymocyte selection associated family member 2)
- TK1 (thymidine kinase 1)
- TMEM263 (transmembrane protein 263)
- TMEM97 (transmembrane protein 97)
- TMLHE (trimethyllysine hydroxylase, epsilon)
- TMUB2 (transmembrane and ubiquitin like domain containing 2)
- TNFRSF10D (TNF receptor superfamily member 10d)
- TOM1 (target of myb1 membrane trafficking protein)
- TRIM3 (tripartite motif containing 3)
- TRIML2 (tripartite motif family like 2)
- TTPA (alpha tocopherol transfer protein)
- ZBTB25 (zinc finger and BTB domain containing 25)
- ZBTB4 (zinc finger and BTB domain containing 4)
- ZBTB45 (zinc finger and BTB domain containing 45)
- ZC3H4 (zinc finger CCCH-type containing 4)
- ZC3HAV1 (zinc finger CCCH-type containing, antiviral 1)
- ZCCHC17 (zinc finger CCHC-type containing 17)
- ZDHHC9 (zDHHC palmitoyltransferase 9)
- ZFAT (zinc finger and AT-hook domain containing)
- ZNF106 (zinc finger protein 106)
- ZNF444 (zinc finger protein 444)
- ZNF446 (zinc finger protein 446)
- ZNF579 (zinc finger protein 579)
- ZNF865 (zinc finger protein 865)
- ZNRF1 (zinc and ring finger 1)
